JUN (DataSet_03_142)
Homo sapiens, KnockTF

Method: differential expression after knockdown or knockout of a transcription factor or cofactor; direction is not given

Most changed genes, in the source's order (500):
IFI6, RAI14, AGR3, FGF13, ASCL1, NFKBIZ, PCP4, CRISPLD1, CLIC3, PSENEN, BST2, LAMB1, TFF3, H2BC4, BAX, NELL2, TXNIP, ITM2A, ABCB10, TAF1D, NR1D2, MALAT1, TMEM45A, ID1, H3-3A,
HCP5, BLNK, SLC39A7, FOXA1, SECISBP2, ENC1, KLHL13, FICD, CALCR, STT3A, ATXN7L3B, RRS1, ANKRD36B, KCNE4, CHAC1, IGF1R, WIPI1, BSG, GRB7, TPRA1, CRIP2, AP1S1, IGFBP3, SCUBE2, UBE2S,
TGIF2, LOC100190986, MUC1, GPR137C, TGFBI, ZNF785, PKD2, HPDL, RBMXL1, SRSF6, PUS7, PRRG1, FAIM, LAMP3, ARHGEF6, ZBTB6, GPAT3, GNB2, PSAT1, COL5A1, LAMC1, FREM2, FUT9, CRISP3, APCDD1,
PTBP2, GNE, ADAM2, ERGIC1, NECTIN4, H4C8, LDHAL6A, RCN1, S100A2, YPEL3, GDAP1, LGALS3BP, PPP4C, CEP72, TP53I13, APOD, RAMP3, TMEM123, SOX11, MACC1, H1-2, C9orf78, ISOC2, DNAJC3, IFI44L,
ARPC4, RASGRP1, PLEC, SCIN, RBBP5, BST1, LINC02901, P2RX5, ELAPOR1, RPS24, ABCG2, CLPTM1, SRRM2, IGSF1, SGO2, SLC7A11, SASH1, HMGN5, CAP2, MAP4K3, HES4, RPS6KC1, PPM1E, FOS, GEMIN5,
POLR1G, UBN1, IFI27, WASHC4, NFXL1, DDX25, TMEM268, EIF5A, HAPLN1, OTUD6B, ANP32E, NPY1R, KLHL15, PLEKHH1, IPO4, DNAJB6, THRB, TMSB10, CAB39L, PLIN3, HTRA1, SYTL1, SOD2, SH3BGRL, HBBP1,
IRF9, ATP2A3, AGPAT2, RLN2, PMAIP1, DDX55, GGA3, CRY1, BRD2, LRP8, PIGW, ARPC1A, AKR1C3, DBNDD1, PIPOX, FOXI1, H2AC17, CHMP4B, AMD1, HLA-B, CCNJ, RRP15, PRMT3, SPDYE2, SDC4,
PDYN, SULF1, FHL1, USP11, SET, RASEF, SIDT1, KBTBD7, PRDX5, FKBP1B, ZG16B, TDRD1, ST3GAL5, BCL7C, PLPP3, SLC37A3, POLR3F, AGAP4, RASL11A, BBX, ALDH3B2, RHOBTB1, CBX4, PRAME, GCHFR,
CLDN12, LYPD6B, CEBPG, YTHDF1, CYB561, FKBP10, NCKAP1, ERI3, SAMD11, ACSL1, KLHDC3, KLK11, MPDZ, SCARNA15, C6orf141, CXCR4, NOP2, BCAS1, DENND2B, UBE2E2, SYBU, CHRDL2, RORC, NAP1L2, NTN4,
TMOD2, MAPK3, COL3A1, CDCA7L, BMS1, SNX8, PFKFB3, CAPRIN2, PSAP, CHADL, FUT1, CNNM3, GPRC5B, ABR, ANXA3, BLMH, XPOT, UBR1, PGCKA1, PKDREJ, ORC1, BRIX1, RIOK1, BEND3, ZNF750,
FAM120C, NME3, CCDC126, LENG1, KBTBD4, AP2S1, SERTAD3, PLD3, TNFAIP8, ST6GALNAC4, TRIL, POP1, UBE2M, DNAJC14, AMIGO1, GPR143, MYO5C, MYO18B, SCNN1B, PROKR2, INTS2, TMEM160, NANP, RAB1B, GNGT1,
NAA50, HOMER1, MED22, WNT1, MLLT11, LCLAT1, PELP1, PRPF3, ZNF805, PPP1R15B, RANGAP1, OAZ2, SPSB4, APPL2, BLTP2, C5, ASAP2, NALF2, NMUR1, LRRC8A, IGF2R, RBM28, PTER, FABP5, POM121L8P,
LOC153684, ZSWIM4, ATP6V0D1, KCNA10, CUEDC1, EFEMP1, RAB5C, RIPPLY2, CTSD, SLC35F2, BTAF1, CDR2L, PRR15L, DEGS2, SNORA21, IGFBP6, PKIA, AIRIM, PSMB8, ZNF687, MIR10A, GUK1, RBM24, SEMA5A, DONSON,
CS, CLK1, MAD2L2, PSKH1, BANF1, URB2, CHIT1, TCEAL3, CYP1A1, ADGRD1, VPS13B, REEP4, ROGDI, ZNF137P, GABBR2, SLC46A3, EVL, SEPHS1, ZNF260, ACOT8, CCDC137, PPIB, MAP1S, OPN3, KRT6A,
ARMCX1, ATRX, MALT1, ATAD1, DDX6, ENO2, TRMT6, BNIPL, HECTD3, CLDN3, UGT2B15, PDZD8, SH3GLB2, HERC2, SESN2, KLC2, HPS3, MAP3K21, TNFRSF12A, ELOVL2, GPR158, LRRC56, ACAP3, SPARC, FBXL19,
TUBB2A, RAMP1, DDX21, NAPSA, STARD7, COXFA4L2, CYBA, BBOX1, SPIN2A, EDARADD, SYT17, UTP15, DISP1, GNL3L, NECTIN2, XPO4, PYGB, KBTBD12, STEEP1, BRI3BP, MAP3K12, ID2, CA5A, RAB5B, CELSR3,
CEP192, OPTC, HNRNPL, PGM3, CENATAC, MASTL, ME2, TPTE, FBP1, CLGN, LGI1, CNOT6, IGFBP2, CCNYL1, ANXA2P1, MRPS28, DPM2, ELAPOR2, MANEAL, LRP2, VEGFC, MVD, TRIM47, C20orf96, MORF4L2,
UHMK1, MAP2, GNL2, IZUMO2, PFAS, ELF1, OSBPL8, PPY2P, NRBP1, TNFSF10, SLITRK6, GPANK1, BYSL, SEC61A1, MARK2, SGSM2, RRAGB, ACRBP, RINT1, ZNF367, KRT13, AHCTF1, FRMD6, UNC93B1, SOCS2,
TMEM179, SOCS6, LYSMD2, SNRNP40, CDK10, WDR36, GORAB, MMEL1, MRPL28, PLEKHA7, SELENBP1, CTDSP2, DROSHA, AGL, GKN2, SLC39A10, PCK2, NXNL1, PPP1R10, IFI44, POMGNT1, CRYGA, TUBB6, PINX1, HSPE1,
STRADB, METAP1, EXOC4, ERBB2, NSUN6, NSUN2, GOLGA2, WDCP, SLC35A5, NUP160, COX18, MAP7D1, LMOD2, FRAT1, LOC90246, UBE2Z, ATP6V1G2, PLBD1, TWNK, C9orf152, FAM107B, PSMC3, IQCF2, TAF1A, MTO1
